Organism: Homo sapiens
Source: Enrichr library RNAseq Automatic GEO Signatures Human
Set type: genes differentially expressed between conditions of a GEO RNA-seq study

Up-regulated or higher (250):
HBZ, IL21R, AHR, FGF12, IL6, POTEC, SOX10, TACR3, LGR5, SPTA1, KCNH8, TLE4, TRIM17, POPDC3, LYZ, PLPP4, RBM47, NELL2, SBK1, CXCL5, OCLN, PMS2P6, HBG1, ASB5, MTND1P23,
ILDR1, SLITRK2, RANBP3L, PRSS8, ZFP91-CNTF, ALDH1A1, CNTN4, ITGA8, LURAP1L, CTSC, RP11-438J1.1, ZIC1, SLC15A2, LSR, CXCL12, NEFL, PMS2P2, AC010547.9, BMP3, ENPP4, SYT14, TBL1Y, DTX4, CXCL6, FGD4,
GRIN3A, PRSS22, PEX5L, TNFSF18, IRX5, FOXL1, VGF, DHH, CHL1, NR2F1, FAM135B, FLRT2, GATA3, ITGA4, GATD3, CELF2, RP11-411B6.6, AC084219.2, RAB43P1, RP11-2C24.9, SPP1, FRAS1, GIMAP1-GIMAP5, AC005363.9, FGF7,
WNT2, SLC26A7, NPIPA5, CYFIP2, SLC38A4, RP11-235E17.2, ALAS2, ACP5, CAVIN4, F2RL1, MYL4, KCNC1, CDKN2B, PPP2R2B, ZSWIM5, THSD7B, SOX2, GRIN2A, ANXA3, COL10A1, TMEFF1, HOOK1, SLFN5, CXCL1, PCP4L1,
ARHGEF28, AC096949.1, PPL, PRRX1, ITGB8, C11orf87, TYW1B, IGFN1, ALCAM, TBX1, LUZP2, SORCS1, RBMS1P1, LYPD1, RPL13P12, IL10RA, TXLNGY, NKX6-1, ROCK1P1, SLC22A3, EBF2, TNFRSF21, IBSP, GPR88, HYOU1,
GREB1L, PCDH19, CADPS, FST, SYTL5, NTNG1, PTPRD, HBG2, LOC102724560, GAP43, NEFM, IGF2BP1, RP11-1212A22.1, STEAP4, DOK3, PGF, AC006116.27, MEGF6, LRP2, EYA2, EYA1, PLPPR5, AL358852.1, LBP, ZNF154,
LA16C-306E5.2, ESRP2, RNF180, EPHA7, TRPC4, CCL7, PMEL, GRHL2, PWP2, RP11-500M8.7, PRKXP1, GJB6, IFITM5, GPR37, SATB2, SALL1, SLCO4C1, NPPA, CTD-2207O23.12, UNC5D, SPTLC3, CNTF, NETO2, ESM1, CCL2,
GABRA2, RP5-1022E24.6, SPDYE2, TNIP3, SCN7A, CH17-264B6.4, ERP27, CNTNAP2, GATM, AMIGO3, TRIM25, HBA1, FOXD4L1, TSLP, ANKRD1, MYEF2, SHH, NMNAT2, TLR4, STAC, TRIM58, EPHA3, PPP2R2C, SPX, CBLN2,
MDGA2, PPFIA2, FREM2, SERPINB2, OPRD1, RP11-123K3.4, CA2, DCLK3, KRT75, IRX1, LAMC3, PTCHD1, PKD1P5, MSC, BCHE, LY6H, SAMD5, SERTM2, RP4-682C21.2, DGKK, ASIC2, CLEC18B, TRIB2, CARMIL2, C5AR2,
HGF, AQP9, SNCA, FASN, RP11-512M8.5, UNC13B, PVRIG, DTNA, ADAMTS15, NAV3, SHC4, AC108938.5, RP11-507K12.1, SLCO2B1, KCNF1, ZFHX4, SNTB1, BMPER, GRIK1, BCAN, RP11-474G23.1, L1CAM, IGFBP1, RP11-576C2.1, KIAA1217

Down-regulated or lower (250):
TMEM258, DMBT1, RPL13AP7, CLU, GCGR, RPL13, AC012314.4, SORL1, NENF, GCM1, MZT2A, PTGFRN, FSTL4, ACP3, ADORA1, HOXA13, HSPA6, MCMDC2, RPS18, FGF1, AC004057.1, KIAA0513, ATP6V0A4, CPA1, TOMM7,
RGPD1, CDC20P1, DNAJB1, H2AC18, GMPR, LLNLF-173C4.1, RPL36A-HNRNPH2, CPXM2, PRSS54, RPS27, KCNJ3, AC012314.2, CDC42EP3, HSPH1, RPL23AP42, AC104534.3, TMEM35B, COMP, DMRT2, BLVRB, DPP7, HERC5, MT1A, SCRG1, CRIP2,
STOM, SLC1A7, EIF4A1P10, TGFB3, CALM2, TCEAL2, EIF4E3, MMP9, RP5-1021I20.4, RPS25, ADCY2, MIA, AC016708.2, RPS29, UBE2SP2, SIRPB1, NPC2, LLNLF-176F2.1, MGMT, GALK1, EBF4, TMEM106C, CDC50B, TMX4, CGREF1,
RPL31, RHBDL3, PENK, RPSAP52, HSPD1, CD8B, SFRP5, CES1, HSPA7, FAIM2, CD52, NUPR1, SLC22A17, XXBAC-BPG246D15.9, BST2, XRRA1, CRISPLD2, RP11-34P13.15, MZT2B, HACD4, LLNLF-173C4.2, LARGE2, SHISA3, F8A3, BGN,
RPS10, UCMA, AC092651.1, PLAC1, RPS6, LRRC75A, LYRM9, CPA2, PPP1R1B, AC012314.1, TSPAN4, CRYL1, HCG4P7, GALNT15, GSTT1, OR2A20P, RPS17, CD8B2, HLA-C, RAB7B, AC254944.1, RPS3A, CCN1, RP11-435I10.4, RPS28P7,
SCG5, WFDC2, SLC25A27, PLA2G2A, RCN1P2, CTSF, SOD3, RHEBP1, C1DP1, GUSB, RP11-65B7.2, RPS21, CCL3L1, TDRD9, CTB-102L5.4, C9orf72, BAG3, CTD-2192J16.15, SSPN, RP11-641D5.1, VAMP5, EGFLAM, ZP3, RABAC1, RP11-34P13.16,
COL16A1, AC074141.1, NPIPB15, RP11-5A19.5, HCG4P5, TSPAN2, RPS4X, DDX43, HSPA1A, RARRES2, CRYAB, PBXIP1, BMS1P9, COMMD6, MICA, DACT2, GRP, AC007192.4, CTD-2575K13.6, CPLX1, SPARC, AC012314.5, GAS6, GPR55, NBPF8,
CTAGE8, SPATA19, DNASE2, HSPB1, RPL9P8, EFHB, ADAM11, RPLP1, RPS14, KCTD4, TAP1, CD68, AMY1C, MYO1C, CD9, RGS2, RPS20, RAB43, TRIL, RPL39, CTA-351J1.1, RPL36A, NUCB1, AC012314.6, RPL30,
RGS10, RPS3, HSP90AA1, TAGLN3, DNASE1L1, STRCP1, AC009950.1, RCN3, AGXT, HSPA1B, RPL23, BARX1, BEX5, CLXN, ATXN1, COL14A1, C12orf57, DLK1, RP11-572P18.1, RP11-903H12.5, RP11-408P14.1, RPS15A, CH17-478G19.2, KDELR3, RPS11,
RPL7P16, FRZB, CYTL1, RPL23AP1, ISOC1, RGPD2, GPAT2, RGS1, PRSS33, AGAP12P, C1QL4, BMS1P3, DCN, S100A6, HEXB, RPL7, NPC1L1, FMOD, DUOXA1, AC012314.3, GSTM1, GAA, HAUS4, RP11-745O10.4, TLE5

Set: Uniquely Plate Chondrocytes Uncover GSE107649 1
Study: GSE107649
